Organism: Homo sapiens
Source: Enrichr library LINCS L1000 Chem Pert
Set type: genes differentially expressed after treatment with a drug or compound
Resource: https://clue.io/

Up-regulated or higher (68):
ANXA1, ATP6V1G1, SOD2, CCN1, GOLM1, ID4, CHAC1, SNHG32, HOPX, GPR137B, DUSP4, KLF6, BZW2, LAMP2, CARMIL1, STOM, RTN2, BEX3, MVP, HBD, SH3GLB1, CD24, IGFBP7, CXCL8, IFITM3,
SFRP4, SLC38A2, ANXA3, CD55, QPCT, MAFF, CSNK1E, PCSK5, IER3, RCBTB2, REEP5, BCL2L1, ID2, N4BP2L2, HSPA2, PSAP, CD99, HNMT, PSCA, VCAN, GAS1, LXN, DCN, GRB7, NPIPB3,
TRIOBP, ADAM10, HBB, IFITM1, EEF1A2, MARCKS, DUSP5, NPDC1, IFITM2, SAT1, RPS27L, PRKCD, ABCC5, CD36, MGLL, PLAU, KLHDC2, DUSP1

Down-regulated or lower (82):
ANP32E, ABAT, CHI3L1, IGFBP4, AKR1C2, ZG16, DDIT4, SLC26A3, SERPINA1, NPTX2, TCF4, GEM, FADS2, SLC26A2, C3, FGFR3, AKR1C1, GUCY1A1, DCXR, GRB14, LMNB1, PYCR1, IGL, ZBTB18, ASNS,
CXCL9, FEZ1, DHCR7, IGHM, C4BPA, AGT, CXCL10, KRT15, IGHD, TMPO, VSNL1, HSD17B6, PFN2, YKT6, UBE2S, GINS2, HOXA10, DDC, PER2, WIF1, MALL, YWHAE, ATP6V0E2, SLC29A1, TNS1,
STK26, AQP1, H2BC12, LMO3, HMGCS1, FHL1, IGLJ3, CCNA2, TPD52L1, BCHE, PHGDH, INSIG1, NAT1, IGLV3-19, JCHAIN, ADH1B, SLC7A5, FABP1, PLK1, CXCL13, SSX2IP, NAP1L2, BAG2, MAOA, CALR,
ALDOC, PSMG1, ALDH1A1, IGKC, SCRG1, BHLHE40, GRIA2

Set: LJP006 SKBR3 24H-sirolimus-1.11
